# CRCGN009_HEPG2_24H:A10

Organism: Homo sapiens
Source: Harmonizome dataset Carcinogenome Chemical Perturbation Carcinogenicity Signatures
Set type: small molecule perturbation
Association: gene-small molecule perturbation associations by differential expression of gene following small molecule perturbation
Measurement: gene expression by L1000 assay

propyl gallate 4.98 um perturbation at 24 h in HEPG2 (Carcinogenome)

Increased expression (31):
- PPARG (peroxisome proliferator activated receptor gamma)
- ABCB6 (ATP binding cassette subfamily B member 6 (LAN blood group))
- ABHD4 (abhydrolase domain containing 4, N-acyl phospholipase B)
- MOK (MOK protein kinase)
- MLLT11 (MLLT11 transcription factor 7 cofactor)
- AMDHD2 (amidohydrolase domain containing 2)
- TXNRD1 (thioredoxin reductase 1)
- ABCC5 (ATP binding cassette subfamily C member 5)
- IKBKE (inhibitor of nuclear factor kappa B kinase subunit epsilon)
- LPAR2 (lysophosphatidic acid receptor 2)
- NUDT9 (nudix hydrolase 9)
- P4HTM (prolyl 4-hydroxylase, transmembrane)
- UGDH (UDP-glucose 6-dehydrogenase)
- NR1H2 (nuclear receptor subfamily 1 group H member 2)
- ADRB2 (adrenoceptor beta 2)
- RPL39L (ribosomal protein L39 like)
- SOCS2 (suppressor of cytokine signaling 2)
- UBQLN2 (ubiquilin 2)
- KCNK1 (potassium two pore domain channel subfamily K member 1)
- CIAO3 (cytosolic iron-sulfur assembly component 3)
- GPER1 (G protein-coupled estrogen receptor 1)
- PRR15L (proline rich 15 like)
- PMM2 (phosphomannomutase 2)
- CBR3 (carbonyl reductase 3)
- LOC122526780 (uncharacterized LOC122526780)
- RHOT2 (ras homolog family member T2)
- CADPS2 (calcium dependent secretion activator 2)
- SIRT3 (sirtuin 3)
- BAG3 (BAG cochaperone 3)
- BLMH (bleomycin hydrolase)
- MAP7 (microtubule associated protein 7)

Decreased expression (24):
CCNB2 HERPUD1 ENOPH1 CASP7 ZMIZ1 PCNA RPIA HMGCS1 ITGB1BP1 TCTN1 ACOT9 SNX11 PKIG IARS2 NT5DC2 INPP1 POLR2F PCCB MAP4K4 CRELD2 EDN1 GTF2A2 HACD3 RNF167
